Organism: Homo sapiens
Source: Harmonizome dataset Tahoe Therapeutics Tahoe 100M Perturbation Atlas
Set type: drug perturbation
Association: gene-drug perturbation associations by differential expression of gene following drug perturbation
Measurement: gene expression by RNA-seq

Increased expression (100):
TRIO PLOD2 GBE1 KCNMA1 COL6A3 COL5A1 ASPH FAM13A PTPRM ERRFI1 CXCL8 HSP90AB1 MYH9 HIVEP2 NAV1 DTNA TNS1 AFF3 AHNAK UACA RUNX1 MYO10 AKAP12 ITGA2 DST
TAS2R14 SPOCK1 JARID2 NAV2 RRM2 COL7A1 SIPA1L1 BACE2 PTK2 MMP12 HSP90AA1 FNDC3B MSN CANX ENO1 SIPA1L3 RASA3 PITPNC1 HSPA8 TPM3 PRELID2 NPM1 ETS1 ZBTB38 EEF1A1
PPFIBP1 NALF1 MAML3 AMPD3 FNIP1 SLC2A3 ZNF638 ABL2 PDE10A HELZ WWOX GRB10 ELL2 LAMC1 OGA P4HA1 ATXN1 LOXL2 ASAP2 MAP1B AKT3 CFAP20DC AGAP1 PRKCA LAMB3
SEPTIN9 HUWE1 BTBD9 MYO1B MAP4K4 MACF1 SLC5A3 KPNA4 RFX8 RAI14 ZEB1 SMAD3 DOCK5 MYCBP2 FAM219A PRKDC KIAA1549L GPC5 NGLY1 ERO1A SFPQ NBAS PCBP3 MLPH GLS2

Decreased expression (100):
- VIM (vimentin)
- GAPDH (glyceraldehyde-3-phosphate dehydrogenase)
- TMSB10 (thymosin beta 10)
- SERPINE1 (serpin family E member 1)
- PTMA (prothymosin alpha)
- MT2A (metallothionein 2A)
- IGF2 (insulin like growth factor 2)
- FN1 (fibronectin 1)
- TPT1 (tumor protein, translationally-controlled 1)
- EGR1 (early growth response 1)
- ACTG1 (actin gamma 1)
- NDRG1 (N-myc downstream regulated 1)
- RPL35A (ribosomal protein L35a)
- RPLP1 (ribosomal protein lateral stalk subunit P1)
- SPARC (secreted protein acidic and cysteine rich)
- RPL23 (ribosomal protein L23)
- FTL (ferritin light chain)
- RPS19 (ribosomal protein S19)
- MYL12A (myosin light chain 12A)
- LGALS1 (galectin 1)
- RPS24 (ribosomal protein S24)
- RPLP2 (ribosomal protein lateral stalk subunit P2)
- RPS6 (ribosomal protein S6)
- S100A10 (S100 calcium binding protein A10)
- RPS16 (ribosomal protein S16)
- TGFBI (transforming growth factor beta induced)
- RPS13 (ribosomal protein S13)
- PABPC1 (poly(A) binding protein cytoplasmic 1)
- RPL34 (ribosomal protein L34)
- RPL31 (ribosomal protein L31)
- RPS8 (ribosomal protein S8)
- CCND1 (cyclin D1)
- RPL9 (ribosomal protein L9)
- LOC112694756 (uncharaterized LOC112694756)
- GNAS (GNAS complex locus)
- COL1A1 (collagen type I alpha 1 chain)
- IER3 (immediate early response 3)
- CAVIN1 (caveolae associated protein 1)
- RPS27A (ribosomal protein S27a)
- TENM2 (teneurin transmembrane protein 2)
- RPL37A (ribosomal protein L37a)
- S100A6 (S100 calcium binding protein A6)
- RPS20 (ribosomal protein S20)
- RPL19 (ribosomal protein L19)
- NECTIN2 (nectin cell adhesion molecule 2)
- RPS14 (ribosomal protein S14)
- CALM1 (calmodulin 1)
- EIF1 (eukaryotic translation initiation factor 1)
- RPS23 (ribosomal protein S23)
- SLC25A37 (solute carrier family 25 member 37)
- LOX (lysyl oxidase)
- RPL38 (ribosomal protein L38)
- RPS25 (ribosomal protein S25)
- ARPC2 (actin related protein 2/3 complex subunit 2)
- HMGA2 (high mobility group AT-hook 2)
- UQCRB (ubiquinol-cytochrome c reductase binding protein)
- VCL (vinculin)
- RPL15 (ribosomal protein L15)
- PKM (pyruvate kinase M1/2)
- RPLP0 (ribosomal protein lateral stalk subunit P0)
- S100A9 (S100 calcium binding protein A9)
- RPL11 (ribosomal protein L11)
- RTN4 (reticulon 4)
- TIMP1 (TIMP metallopeptidase inhibitor 1)
- RPL12 (ribosomal protein L12)
- RPS21 (ribosomal protein S21)
- RPL36A (ribosomal protein L36a)
- RPS29 (ribosomal protein S29)
- RPL28 (ribosomal protein L28)
- RPL30 (ribosomal protein L30)
- HMGA1 (high mobility group AT-hook 1)
- ASTN2 (astrotactin 2)
- RPL27A (ribosomal protein L27a)
- VDAC1 (voltage dependent anion channel 1)
- ENO2 (enolase 2)
- RPL37 (ribosomal protein L37)
- RPS27 (ribosomal protein S27)
- RPL8 (ribosomal protein L8)
- RPS10 (ribosomal protein S10)
- VASP (vasodilator stimulated phosphoprotein)
- PHLDA1 (pleckstrin homology like domain family A member 1)
- APOLD1 (apolipoprotein L domain containing 1)
- COL6A1 (collagen type VI alpha 1 chain)
- IGFBP4 (insulin like growth factor binding protein 4)
- FTH1 (ferritin heavy chain 1)
- RPL32 (ribosomal protein L32)
- RACK1 (receptor for activated C kinase 1)
- KHDRBS1 (KH RNA binding domain containing, signal transduction associated 1)
- GNB1 (G protein subunit beta 1)
- RPL26 (ribosomal protein L26)
- WSB1 (WD repeat and SOCS box containing 1)
- RPL7A (ribosomal protein L7a)
- POLR2A (RNA polymerase II subunit A)
- RPL5 (ribosomal protein L5)
- EEF1D (eukaryotic translation elongation factor 1 delta)
- HSPA5 (heat shock protein family A (Hsp70) member 5)
- PNISR (PNN interacting serine and arginine rich protein)
- HLA-B (major histocompatibility complex, class I, B)
- OSMR (oncostatin M receptor)
- CDCP1 (CUB domain containing protein 1)

Gene set: Cloxacillin (sodium)_HOP62
Cloxacillin (sodium) perturbation in HOP62 cell line (Tahoe Therapeutics)
